Set: FOXJ2
Species: Homo sapiens
Database: Harmonizome dataset CM4AI KOLF21J CRISPRi Gene Perturbation Atlas
Description: forkhead box J2.  (NCBI Entrez Gene Database, 55810)
Set type: gene perturbation
Association: gene-gene perturbation associations by differential expression of gene A following perturbation of gene B
Measurement: gene expression by RNA-seq

Increased expression (220):
P2RY6, CNTNAP4, IL5RA, OSR2, DUSP10, CDKN2B, KCNJ1, PAX8, DMRTC1B, SSTR1, HES3, TMEM176B, PIGZ, SRL, HABP2, GJA3, SLC6A5, UCN, IYD, NPPB, RSPO1, GABRA1, LYZL6, MCPH1, LGALS2,
TPPP, EMCN, VWC2L, OPN1LW, PPP1R3G, ZPLD1, RFX6, S100A5, LONRF3, UNC45B, UBE2U, THRSP, PTGER1, GNAT1, EDDM3A, SPNS2, CD163, TGM3, CIMIP2B, ERVW-1, OTOF, ST6GALNAC1, RHCG, FMO3, FMO2,
FOXN4, ABCC11, H3-5, MAB21L4, H2BC3, EXOC1L, DPEP2NB, FAM246C, SMIM45, CTXND1, AKAIN1, CBY2, CFAP206, ADRB1, BDKRB2, TTR, CATSPER3, CKM, VSX2, NXPE4, NXPE1, TRIM60, DEFB1, CFAP99, PTP4A1,
SIM2, TFEC, GCSAM, TAF1L, NDP, LTB, VCX3A, OVOL1, SPDYC, OR2L2, ZNF436, KLHL41, CHI3L2, CH25H, ZCCHC12, EPGN, KLK7, ENDOU, KLK2, SPATA9, ZMYND12, CALML6, CSF3R, HLA-DQA1, MAP6,
IL19, RGS13, SULT2A1, KLF1, KLF9, TPSG1, CPSF4L, NPFFR1, AKNAD1, PSKH2, MUC13, TEX12, C11orf91, DNTT, KLHL1, ABCB1, STMND1, THEM5, RGS4, CYP2D6, LEUTX, MEIS1, AGXT, SMPD1, ZNF835,
GOLGA8R, SLC36A3, A1CF, TTC36, FCAR, ABTB1, ZBED6, PLGLB2, TPPP2, SCNN1D, DMRT1, B4GALNT1, OTOP3, RHAG, GRAP2, NT5C1B, PRTN3, SOSTDC1, LAMP3, ZDHHC11B, EIPR1, NPM2, MRPL30, ANKRD12, ERLIN2,
DPH1, PXDC1, PSMC6, HNRNPH3, OTP, SPINK5, IDH1, LRBA, XPNPEP1, MTAP, N4BP2L1, SPRTN, PDE5A, OSBPL11, LDB2, SLC27A6, CXCR4, LRRC63, PCDHGA5, BTN3A3, DDC, CD101, MRPL17, ZSCAN29, TBC1D23,
ZNF24, ARHGAP21, IQCN, PCDHAC2, RMND5B, GFUS, LSM3, AMOT, PLAGL2, HRH1, EXOSC7, OXER1, NELL1, LOC124900192, ENY2, MAU2, ZNF780A, NDEL1, CCSER1, CEP44, E2F3, UBR1, OSTM1, GABPB2, TEX22,
LTBP4, RUMY4, DNAL1, TMEM184B, ZNF530, RFX8, MCCC2, FAM171B, ITCH, DCTPP1, STARD7, LIN54, SGPP1, AJUBA, PCDH19, GXYLT2, ABHD12, GPNMB, IFNLR1, TSPAN10

Decreased expression (115):
AGA-DT, COL8A1, RSPO2, LBP, CXCL2, SERPINE2, PSCA, PLK3, FOXJ1, TP53INP2, PFKFB1, HIGD1C, UAP1L1, ALOX15, TXLNB, INHBC, CIMAP1D, HTD2, ALX3, PLN, GIPR, ANO3, TFF3, C1QTNF1, TACSTD2,
FAM178B, GKAP1, PYDC1, GH2, C1orf105, GDPD4, MPZL2, CARD9, ERVV-2, KRT15, COX6A2, VN1R1, CRHR2, TEX29, GRIN1, FAM76A, PDE4A, RGPD8, ACHE, PTPRN, CPXM1, TEPSIN, DHRS2, P2RY12, ARMCX6,
ETFA, TMEM106A, SH2B2, AZIN1, PALD1, FGFR3, TMPRSS9, UBE2M, ESYT3, DLG4, TMEM87B, VPS25, SLC15A1, CLHC1, EXOC2, SARDH, CHRM5, SLC25A37, MYO1B, AGBL1, IFT70A, NGLY1, C1QL1, COPS9, ADAMTS17,
ST14, FAM149B1, ELFN1, ABAT, SLIT3, IGSF23, CITED1, CCDC63, FAM86B2, COBLL1, SLC22A1, TMPRSS11E, KIF1B, SNPH, ZNF275, IRF9, AHCYL2, ARCN1, RNASEH1, TCF19, PRKDC, AGTRAP, CNMD, JADE2, PABPN1,
ERN1, ATP6V1E2, TAS2R20, NKX1-2, OLFML3, REEP2, ENTPD7, ALKAL2, STK4, ANGPT1, ZMYM1, COMTD1, H2BC17, C6orf52, ZNF613
